Organism: Homo sapiens
Source: Enrichr library LINCS L1000 Chem Pert
Set type: genes differentially expressed after treatment with a drug or compound
Resource: https://clue.io/

Up-regulated or higher (148):
- KNOP1 (lysine rich nucleolar protein 1)
- CRAT (carnitine O-acetyltransferase)
- CYP2A7P1 (cytochrome P450 family 2 subfamily A member 7 pseudogene 1)
- NEBL (nebulette)
- MLNR (motilin receptor)
- DCK (deoxycytidine kinase)
- HADHA (hydroxyacyl-CoA dehydrogenase trifunctional multienzyme complex subunit alpha)
- SDHB (succinate dehydrogenase complex iron sulfur subunit B)
- SMC1A (structural maintenance of chromosomes 1A)
- PLCE1 (phospholipase C epsilon 1)
- RHOV (ras homolog family member V)
- RAD50 (RAD50 double strand break repair protein)
- KLHL21 (kelch like family member 21)
- CHRNA9 (cholinergic receptor nicotinic alpha 9 subunit)
- SLC14A2 (solute carrier family 14 member 2)
- HTR5A (5-hydroxytryptamine receptor 5A)
- APBA1 (amyloid beta precursor protein binding family A member 1)
- BIRC2 (baculoviral IAP repeat containing 2)
- GRN (granulin precursor)
- PPP6R1 (protein phosphatase 6 regulatory subunit 1)
- ATP6V0E1 (ATPase H+ transporting V0 subunit e1)
- PKLR (pyruvate kinase L/R)
- RERE (arginine-glutamic acid dipeptide repeats)
- ERAL1 (Era like 12S mitochondrial rRNA chaperone 1)
- AURKA (aurora kinase A)
- LEPR (leptin receptor)
- PPP1R17 (protein phosphatase 1 regulatory subunit 17)
- PHGDH (phosphoglycerate dehydrogenase)
- MPZL1 (myelin protein zero like 1)
- ESR1 (estrogen receptor 1)
- SLC38A6 (solute carrier family 38 member 6)
- CCL25 (C-C motif chemokine ligand 25)
- KCNJ3 (potassium inwardly rectifying channel subfamily J member 3)
- RNASEH2A (ribonuclease H2 subunit A)
- DTL (denticleless E3 ubiquitin protein ligase adapter)
- FAIM (Fas apoptotic inhibitory molecule)
- MBNL1 (muscleblind like splicing regulator 1)
- RPA1 (replication protein A1)
- PLXDC1 (plexin domain containing 1)
- ZNF589 (zinc finger protein 589)
- EOLA1 (endothelium and lymphocyte associated ASCH domain 1)
- ARHGAP22 (Rho GTPase activating protein 22)
- RPAIN (RPA interacting protein)
- BACE1 (beta-secretase 1)
- BAIAP2 (BAR/IMD domain containing adaptor protein 2)
- PSMB8 (proteasome 20S subunit beta 8)
- CTF1 (cardiotrophin 1)
- RER1 (retention in endoplasmic reticulum sorting receptor 1)
- EDDM3B (epididymal protein 3B)
- ATXN10 (ataxin 10)
- CLDN7 (claudin 7)
- TDRD3 (tudor domain containing 3)
- PMAIP1 (phorbol-12-myristate-13-acetate-induced protein 1)
- KIF15 (kinesin family member 15)
- RBMS1 (RNA binding motif single stranded interacting protein 1)
- PLSCR2 (phospholipid scramblase 2)
- GABARAPL1 (GABA type A receptor associated protein like 1)
- CDHR1 (cadherin related family member 1)
- BBIP1 (BBSome interacting protein 1)
- FLJ42627 (uncharacterized LOC645644)
- LMO4 (LIM domain only 4)
- RFX1 (regulatory factor X1)
- SASH3 (SAM and SH3 domain containing 3)
- ERLIN1 (ER lipid raft associated 1)
- CDC40 (cell division cycle 40)
- DPM2 (dolichyl-phosphate mannosyltransferase subunit 2, regulatory)
- PAX4 (paired box 4)
- JPT2 (Jupiter microtubule associated homolog 2)
- PPARG (peroxisome proliferator activated receptor gamma)
- SLC30A10 (solute carrier family 30 member 10)
- CD300A (CD300a molecule)
- CTRB2 (chymotrypsinogen B2)
- SPPL2B (signal peptide peptidase like 2B)
- TCP11L1 (t-complex 11 like 1)
- ERC2 (ELKS/RAB6-interacting/CAST family member 2)
- EPS15 (epidermal growth factor receptor pathway substrate 15)
- VWA7 (von Willebrand factor A domain containing 7)
- HNRNPM (heterogeneous nuclear ribonucleoprotein M)
- ARHGAP19 (Rho GTPase activating protein 19)
- SPINK2 (serine peptidase inhibitor Kazal type 2)
- CCKAR (cholecystokinin A receptor)
- GYS1 (glycogen synthase 1)
- SLC2A6 (solute carrier family 2 member 6)
- NFX1 (nuclear transcription factor, X-box binding 1)
- APC2 (APC regulator of Wnt signaling pathway 2)
- GTF2H3 (general transcription factor IIH subunit 3)
- CFH (complement factor H)
- APEH (acylaminoacyl-peptide hydrolase)
- NUDT9 (nudix hydrolase 9)
- PODXL (podocalyxin like)
- ASRGL1 (asparaginase and isoaspartyl peptidase 1)
- COL4A6 (collagen type IV alpha 6 chain)
- CREB1 (cAMP responsive element binding protein 1)
- EPS8L2 (EPS8 signaling adaptor L2)
- APOE (apolipoprotein E)
- SYDE1 (synapse defective Rho GTPase activating protein 1)
- CEP164 (centrosomal protein 164)
- ACVR1 (activin A receptor type 1)
- MBD3 (methyl-CpG binding domain protein 3)
- CDC45 (cell division cycle 45)
- SOX11 (SRY-box transcription factor 11)
- GAP43 (growth associated protein 43)
- SRPK3 (SRSF protein kinase 3)
- BRAP (BRCA1 associated protein)
- SH3BP5 (SH3 domain binding protein 5)
- C19orf53 (chromosome 19 open reading frame 53)
- ATP11A (ATPase phospholipid transporting 11A)
- CLN5 (CLN5 lysosomal BMP synthase)
- COL19A1 (collagen type XIX alpha 1 chain)
- SIRT3 (sirtuin 3)
- ADH5 (alcohol dehydrogenase 5 (class III), chi polypeptide)
- SGF29 (SAGA complex associated factor 29)
- NPEPL1 (aminopeptidase like 1)
- DPF2 (double PHD fingers 2)
- UBQLN2 (ubiquilin 2)
- PRX (periaxin)
- GMPPA (GDP-mannose pyrophosphorylase A)
- SHTN1 (shootin 1)
- HOMER2 (homer scaffold protein 2)
- BET1 (Bet1 golgi vesicular membrane trafficking protein)
- ABCA4 (ATP binding cassette subfamily A member 4)
- ZC3H7B (zinc finger CCCH-type containing 7B)
- SQLE (squalene epoxidase)
- CRADD (CARD and death domain containing adaptor protein)
- RAP1GAP (RAP1 GTPase activating protein)
- ALG13 (ALG13 UDP-N-acetylglucosaminyltransferase subunit)
- KLF3-AS1 (KLF3 antisense RNA 1)
- NEMP1 (nuclear envelope integral membrane protein 1)
- NQO2 (N-ribosyldihydronicotinamide:quinone dehydrogenase 2)
- LMCD1 (LIM and cysteine rich domains 1)
- NKAPD1 (NKAP domain containing 1)
- SLC29A1 (solute carrier family 29 member 1 (Augustine blood group))
- RBM15B (RNA binding motif protein 15B)
- AK2 (adenylate kinase 2)
- PLXNB1 (plexin B1)
- NABP1 (nucleic acid binding protein 1)
- CYP1A2 (cytochrome P450 family 1 subfamily A member 2)
- SRC (SRC proto-oncogene, non-receptor tyrosine kinase)
- LOC100499177
- CYLD (CYLD lysine 63 deubiquitinase)
- OTOF (otoferlin)
- IL6ST (interleukin 6 cytokine family signal transducer)
- CSNK1G3 (casein kinase 1 gamma 3)
- AOX1 (aldehyde oxidase 1)
- DPY19L2P2 (DPY19L2 pseudogene 2)
- CHMP1B (charged multivesicular body protein 1B)
- FGF5 (fibroblast growth factor 5)
- KCNJ12 (potassium inwardly rectifying channel subfamily J member 12)

Down-regulated or lower (135):
ESS2 CAPRIN1 ATP9A NTRK2 H2BC5 IPO7 BEND5 OGFOD2 OXCT1 ATP2B3 FNTB CAPN10 ACADL ATP7A TJP1 OPLAH DEGS1 DDX54 GABRG2 TPD52L2 EED ADAM5 NAV2 ARHGEF10 ATP6V1G1
FRAT1 TXNL4B SACK1E ATP5MJ C2CD2 MAPKAPK5 CAPNS1 NRCAM TIMM17B DUSP3 AGXT FOXO1 FGF18 ACTB BDH1 GP2 ADI1 ARHGDIB CHD8 ALOX5AP ADARB1 ANXA3 GPATCH3 CASP7 MYL9
ATP6V1D APPBP2 FGFR2 ARPP19 CCL17 DIO2 CD7 CHD7 CALM3 ZNF148 BAD OGFOD3 APRT ABCE1 ACKR4 LSR CEBPE IER3IP1 IMPDH1 ASB1 BNIP3L DCAF15 PHC1 BLCAP EMC9
GYG2 ELAVL1 ARMC8 ARSB AP1S2 COA1 TCF12 ALDH3A2 BTN3A1 ASPH BCAP29 CDC42BPA AMD1 KIFBP NALF2 AJAP1 ITGB5 BTC IKBKE PIN1 AP3S2 GK ADCY1 VPS39 STAT5B
GGCX GRK3 DHRS2 ABHD2 ZC2HC1C CD86 AVEN GABBR1 CES3 FOLH1 GNAO1 PNKP CIAO3 CACNA1I LONRF3 CAPRIN2 HFE ALAD EID1 ANKRD13C-DT TGFBR2 EVX1 COASY GABRA6 RAB27A
RETREG2 ANXA2P2 TEDC2 CALCRL GFI1B KIF1C FERMT2 CRB1 ARL1 LPCAT4

Gene list: CPC012 NPC 24H-vu0418946-2-10.0
